Set: Elagolix sodium_SNU-1
Species: Homo sapiens
Database: Harmonizome dataset Tahoe Therapeutics Tahoe 100M Perturbation Atlas
Description: Elagolix sodium perturbation in SNU-1 cell line (Tahoe Therapeutics)
Set type: drug perturbation
Association: gene-drug perturbation associations by differential expression of gene following drug perturbation
Measurement: gene expression by RNA-seq

Increased expression (100):
- ITGB1 (integrin subunit beta 1)
- HSPA8 (heat shock protein family A (Hsp70) member 8)
- PRRC2A (proline rich coiled-coil 2A)
- ANK2 (ankyrin 2)
- NAMPT (nicotinamide phosphoribosyltransferase)
- PPP2R2A (protein phosphatase 2 regulatory subunit Balpha)
- TFG (trafficking from ER to golgi regulator)
- PLPP3 (phospholipid phosphatase 3)
- ARRDC3 (arrestin domain containing 3)
- HLA-C (major histocompatibility complex, class I, C)
- PYGB (glycogen phosphorylase B)
- NBAS (NBAS subunit of NRZ tethering complex)
- HIVEP2 (HIVEP zinc finger 2)
- RUNX1 (RUNX family transcription factor 1)
- SERGEF (secretion regulating guanine nucleotide exchange factor)
- PLXNA1 (plexin A1)
- SREBF2 (sterol regulatory element binding transcription factor 2)
- CASC3 (CASC3 exon junction complex subunit)
- TMEM39A (transmembrane protein 39A)
- TNRC6A (trinucleotide repeat containing adaptor 6A)
- ADAM9 (ADAM metallopeptidase domain 9)
- CEP250 (centrosomal protein 250)
- ACTR3 (actin related protein 3)
- TRIM25 (tripartite motif containing 25)
- KMT2E (lysine methyltransferase 2E (inactive))
- NCKAP1 (NCK associated protein 1)
- ENTPD6 (ectonucleoside triphosphate diphosphohydrolase 6)
- NUP58 (nucleoporin 58)
- ZBTB10 (zinc finger and BTB domain containing 10)
- SPRED2 (sprouty related EVH1 domain containing 2)
- KDM3A (lysine demethylase 3A)
- SAFB2 (scaffold attachment factor B2)
- ANKRD36 (ankyrin repeat domain 36)
- SRP54 (signal recognition particle 54)
- CORO1C (coronin 1C)
- PTPRH (protein tyrosine phosphatase receptor type H)
- PPP1R15A (protein phosphatase 1 regulatory subunit 15A)
- ELOVL5 (ELOVL fatty acid elongase 5)
- DCUN1D3 (defective in cullin neddylation 1 domain containing 3)
- PER1 (period circadian regulator 1)
- KDM1A (lysine demethylase 1A)
- NCOR1 (nuclear receptor corepressor 1)
- EIF4H (eukaryotic translation initiation factor 4H)
- KLC1 (kinesin light chain 1)
- TBC1D12 (TBC1 domain family member 12)
- CCAR2 (cell cycle and apoptosis regulator 2)
- PRKN (parkin RBR E3 ubiquitin protein ligase)
- NKD1 (NKD inhibitor of Wnt signaling pathway 1)
- SEC24C (SEC24 homolog C, COPII component)
- RLF (RLF zinc finger)
- SESN2 (sestrin 2)
- DYRK1A (dual specificity tyrosine phosphorylation regulated kinase 1A)
- ELP2 (elongator acetyltransferase complex subunit 2)
- ARAP1 (ArfGAP with RhoGAP domain, ankyrin repeat and PH domain 1)
- MTA1 (metastasis associated 1)
- LPIN1 (lipin 1)
- UNC5B (unc-5 netrin receptor B)
- PANK3 (pantothenate kinase 3)
- UBAP2L (ubiquitin associated protein 2 like)
- SLC9D1 (solute carrier family 9 member D1)
- HOOK2 (hook microtubule tethering protein 2)
- TOP2B (DNA topoisomerase II beta)
- PRPF39 (pre-mRNA processing factor 39)
- NAA35 (N-alpha-acetyltransferase 35, NatC auxiliary subunit)
- SMAD6 (SMAD family member 6)
- ZNF292 (zinc finger protein 292)
- MPRIP (myosin phosphatase Rho interacting protein)
- BBS9 (Bardet-Biedl syndrome 9)
- KDM5C (lysine demethylase 5C)
- LENG8 (leukocyte receptor cluster member 8)
- RSRP1 (arginine and serine rich protein 1)
- FOXJ3 (forkhead box J3)
- FXR1 (FMR1 autosomal homolog 1)
- YTHDC1 (YTH N6-methyladenosine RNA binding protein C1)
- WDR11 (WD repeat domain 11)
- KDM7A (lysine demethylase 7A)
- ELL (elongation factor for RNA polymerase II)
- NXF1 (nuclear RNA export factor 1)
- NDUFAF5 (NADH:ubiquinone oxidoreductase complex assembly factor 5)
- SREBF1 (sterol regulatory element binding transcription factor 1)
- RHBDD1 (rhomboid domain containing 1)
- RUSC2 (RUN and SH3 domain containing 2)
- DENND5A (DENN domain containing 5A)
- ARK2N (arkadia (RNF111) N-terminal like PKA signaling regulator 2N)
- GNA13 (G protein subunit alpha 13)
- AGK (acylglycerol kinase)
- TANC1 (tetratricopeptide repeat, ankyrin repeat and coiled-coil containing 1)
- PTBP2 (polypyrimidine tract binding protein 2)
- SH3PXD2A (SH3 and PX domains 2A)
- HMGCR (3-hydroxy-3-methylglutaryl-CoA reductase)
- RNMT (RNA guanine-7 methyltransferase)
- PTPN1 (protein tyrosine phosphatase non-receptor type 1)
- MBD5 (methyl-CpG binding domain protein 5)
- AUH (AU RNA binding methylglutaconyl-CoA hydratase)
- FYN (FYN proto-oncogene, Src family tyrosine kinase)
- PSAT1 (phosphoserine aminotransferase 1)
- CLK4 (CDC like kinase 4)
- ZFC3H1 (zinc finger C3H1-type containing)
- AUTS2 (activator of transcription and developmental regulator AUTS2)
- MTMR3 (myotubularin related protein 3)

Decreased expression (100):
PTMA GAPDH PDE4B RBMS3 RPS6 B3GALT1 RPS8 TPT1 CPED1 PKM VCL FOXP1 AHNAK DLG1 BMP10 HSP90AA1 PABPC1 ARL4C ENO1 PDE4D INPP4B RPL35A HSP90B1 NFAT5 SOX6
HSPB1 CALM2 TJP1 RPLP1 TMSB4X RPL19 MKI67 NBEA RPL34 RPL12 RPS19 RPS23 RPLP2 HSP90AB1 TOP2A RPL31 CCND1 TNFRSF11B NUCKS1 RPL23 RPL7A RPS13 S100A4 RPL26 NPAS2
RPS25 ACTG1 SLC38A2 HDAC9 RPL37A PFN1 HSPD1 DIAPH3 SSBP2 RPLP0 POTEF NAP1L1 RPL32 EBNA1BP2 MTHFD1L TPI1 DPYD IMMP2L CITED2 ANXA1 CAMKMT MYL12B S100A10 RPS27A RPS24
RPL9 S100A6 RPS3 CYB5B KPNB1 RPL5 RPS11 RPS14 RPL11 RPS16 LDHA SCD TPM4 SMC4 S100A9 RHOA LOC102724023 RPL8 RPS21 TUBA1B GPHN TCF7L2 RPS17 ZMYND8 CUX1
